Organism: Homo sapiens
Source: Enrichr library L1000 Kinase and GPCR Perturbations
Set type: genes differentially expressed after knockdown, knockout, mutation or overexpression of the named gene
Resource: https://clue.io/

Up-regulated or higher (300):
KLF11, SLC25A14, RPS12, JADE2, HUS1, SMG8, KIAA0319L, FOXB1, NEURL1, RNF111, EMC9, NRG2, ZFAND5, DENND4A, TUBGCP5, TMEM255A, ZNF7, H3C2, LOC100130331, FXYD7, CCNK, UNC5C, PRKAB2, CLEC3B, CBLL1,
PLCH1, XRCC4, IPCEF1, OTUB1, MYH15, RPS29, PITX3, ERCC8, ADAMTS5, IP6K1, PIAS1, ATP6V1G2, FBXL18, MAPKAPK5-AS1, POLR2A, CDC40, RFPL2, ELL2, EEF1A1, CDK13, ATP1A3, ADAM22, LHCGR, TGFBRAP1, GNG3,
ARL2BP, H1-6, GHR, BDNF, TPTE, MIEF1, NME3, ATG10, GADD45A, PUM3, GRAMD1B, CCL18, BBS7, DENND5A, ATOH1, H2BC14, BCL2L13, DNAJC6, CAMK2B, GDAP1, MAP2K4, RFPL3, LBX1, JAK2, WWP2,
PAPOLG, CLASP1, SPI1, ABCB8, BRCC3, DCLRE1A, PPM1A, IFNA6, C22orf46P, ZNF334, IL4, TEC, MADD, RPLP0, BACE1, AJAP1, ITGA9, NAV3, H1-4, UQCRH, P2RX4, H2BC3, H2AC17, NECAP2, KAT5,
ZNF492, SHCBP1L, HCN2, RPS23, CPEB3, ZNF35, KBTBD2, SRI, PLSCR4, KCNAB2, CDH4, TDG, LRRC37A4P, ZNF132, EOLA2, SELENOT, MGAT4C, TPT1, EEF1G, ASMT, PPP4R4, ING1, KLHL2, NDST3, BTG4,
SPAST, RNASEH1, TIMM23, RHBDL1, VWA7, MLLT10, ALOX15B, NTRK3, LOC100508797, TUBA8, SPATA6, PLXND1, HDGFL3, ZIC4, RNF216, YARS1, WDR25, EIF1B, RPL39, EID1, ATXN2, RCAN3, ADCYAP1R1, CHRNB2, NABP1,
PLPP1, ILKAP, LPAR3, RPL23A, WDR74, RCL1, LOC100130741, ATP6V0A2, STIL, HS3ST3B1, TPGS2, RHOA, OTUD4, ZNF391, RBM4B, CELA2A, GLRX2, PLA2G6, ZBTB7A, CORT, MCF2, MGC2752, NTAN1, SMAD2, PMS2P2,
FDX1, DCP2, SMIM14, CASP5, H2AC15, SLC12A6, PSMD5, RPL9, NEK1, EOGT, RPL41, RPS4X, WARS2, TMEM222, ERAP1, CLIP1, IFT25, RPL32, GTPBP2, ST8SIA3, ACOX1, FNDC8, ASIC3, SLC6A5, KCNK12,
SYNJ1, ZKSCAN5, SIGLEC1, RBFA, TDRD7, AAK1, USP1, PRMT8, SMAD6, CDK5R2, RPL7A, MTRF1L, AMBRA1, SLC5A7, DTNB, POLR3B, RPLP1, SNAP91, SIRPG, H2BC15, RPL30, ARID4B, BLZF1, WDR41, COQ6,
PADI4, CADPS2, OXR1, RPL27, RPL24, KCND2, GOLPH3, GALR1, GEMIN7, ZNF280B, ACTA1, SLC22A3, CYB5A, NUP54, LOC441601, DR1, NEU2, RPS18, CD28, MIPEP, SLC49A3, MBNL2, STAG3L4, RAB27B, ME2,
SCN11A, RPS10, SMC5, TPSG1, BUD31, RPS24, DCAF13, FAS, NFE2L2, KCNJ14, MAG, FDXR, RPS19, FRK, RPS5, GCGR, SS18L2, SRPK2, OPN3, DOCK3, HTR5A, IKZF2, PAX9, CSF2, RASSF1,
VAMP1, OAZ1, STIMATE, TRAPPC8, TRIM23, CIDEC, RPL28, MEOX2, SNX1, EPB41L4A-DT, SCTR, HSD3B2, TRAF3IP3, EDRF1, IL3, P4HTM, SCNN1G, CD101, ORC5, OSBPL10, BIN2, RPL21, SCAI, FAM120C, TEX28

Down-regulated or lower (300):
AAGAB, ABCC2, ACADVL, ACO2, ADRB3, AK1, ALOX12B, ALPK1, ALS2CL, AMELY, APP, AQP6, AQP8, ARHGEF12, ASH2L, ATP2B4, AURKA, B4GALNT1, BAIAP2L2, BAZ2B, BCKDK, BICD1, BIN3-IT1, BIRC5, BMPR1A,
C11orf16, C14orf132, CA12, CABIN1, CACNG4, CALU, CARM1, CASKIN2, CBX1, CBX5, CC2D1A, CCDC134, CCDC30, CCL16, CD68, CDKN2A, CEACAM5, CENPB, CENPO, CFAP70, CHCHD3, CHPF2, CHRNA6, CLTB, CNGB3,
COA3, CPA4, CPPED1, CRABP1, CRLF2, CRTC1, CSF3, CYB5R1, CYB5R3, CYLC1, CYP4F12, DBP, DCHS2, DDHD2, DDT, DKK2, DNPEP, DOCK2, DPH2, DUS2, DUSP3, ENPP1, EPYC, EXO1, FABP2,
FAF2, FAM131B, FAM162A, FAM66D, FAM89B, FASTK, FASTKD2, FBL, FGF18, FGFR2, FKBP10, FLJ20712, FMO6P, FN1, FOXRED2, FURIN, FXYD1, GDF15, GDPD2, GJA8, GM2A, GMEB2, GML, GMPPA, GOLGA2,
GOT2, GPRIN2, GSE1, GSTM4, GTF3C2, GUCA1B, GUCA2A, HAO1, HCFC1, HDDC2, HERC3, HIRIP3, HIVEP3, HNF4A, HOMER1, HOXB5, HTR1D, IBA57, IDE, IHH, IPO4, IQSEC3, IRF2BP1, ITGB4, JUP,
KANK3, KAT6A, KCNA10, KCNMB2, KCNMB3, KIAA0894, KIAA0930, KIR2DL5A, KLF8, KLK11, KRT36, KRT8, KRT8P12, KRTAP5-9, L2HGDH, LCE2B, LGALS4, LINC00652, LMAN2, LOC100134713, LOC100506469, LOC100507284, LOC157627, LOC440792, LRRC19,
LRRC41, LTB, MAP3K10, MBL1P, MBOAT7, MCPH1, MED24, MICOS10P1, MITF, MMACHC, MMP19, MPL, MRC2, MRPL48, MTMR11, MUC3B, MVP, MYO1D, N4BP3, NAA11, NAALADL1, NACA2, NCKIPSD, NDUFAF5, NFS1,
NHERF4, NHLH1, NOL9, NONO, NOP16, NOP56, NOS1, NPY2R, NUDT6, OR10H1, OR1A1, OR1F2P, OR5I1, OR7A17, OTUD7B, PART1, PARVA, PCDHA2, PCDHA9, PCDHGB5, PDE3A, PDE8B, PDZD7, PELP1, PES1,
PHLDA1, PIGL, PIGO, PIM1, PIN1P1, PKD1, PKD1L1-AS1, PKP3, PLCD1, PNPLA6, PPP1CB, PPP1R12B, PPP2R2B, PRAMEF11, PRKG2, PRSS2, PSMD11, PSMD2, PTGES2, PXDN, PXN, R3HDM1, RAD51B, RAN, RBM39,
RBP1, RECQL5, RENBP, RHBDD3, RHO, RORB, RPE, RPL37A, RPLP2, RPS6KB2, RRP7A, S100A4, S1PR1, SEMA4F, SERPINB5, SERPINF1, SF3B4, SH3PXD2A, SH3TC2, SIRT3, SLC10A2, SLC13A4, SLC14A2, SLC18A2, SLC1A5,
SLC35F6, SLC39A9, SLC67A1-AS, SLC6A7, SLC7A8, SMARCD1, SMPD1, SNRPE, SNUPN, SPAG7, SRM, SRPX2, ST14, STAU2, STUM, SULT1B1, SYDE1, TAF6, TAPBP, TARBP2, TEDAR, TEP1, TFDP2, TMEM214, TMEM59L,
TNP1, TOLLIP, TRIM10, TRIM3, TRIM31, TSPO2, TSR1, TTLL5, TUBB3, TUBB7P, TXN2, UNC93A, VEGFA, VIL1, VPS4A, VPS52, VRK2, WIZ, WSCD2, ZBTB7C, ZKSCAN3, ZNF133, ZNF224, ZNF248, ZNF286A

Gene list: ULK1 knockdown 96h HEPG2
